Organism: Homo sapiens
Source: Harmonizome dataset CMAP Signatures of Differentially Expressed Genes for Small Molecules
Set type: small molecule perturbation
Association: gene-small molecule associations by differential expression of gene following small molecule perturbation
Measurement: gene expression by microarray

Increased expression (100):
- B9D1 (B9 domain containing 1)
- MVB12B (multivesicular body subunit 12B)
- GRAMD1C (GRAM domain containing 1C)
- PADI2 (peptidyl arginine deiminase 2)
- URB1 (URB1 ribosome biogenesis factor)
- LAMC2 (laminin subunit gamma 2)
- ATP2C2 (ATPase secretory pathway Ca2+ transporting 2)
- ABCA11P (ATP binding cassette subfamily A member 11, pseudogene)
- NPR2 (natriuretic peptide receptor 2)
- HSF1 (heat shock transcription factor 1)
- TAOK1 (TAO kinase 1)
- GLI2 (GLI family zinc finger 2)
- OAS2 (2'-5'-oligoadenylate synthetase 2)
- TIGD6 (tigger transposable element derived 6)
- THRB (thyroid hormone receptor beta)
- ABCC3 (ATP binding cassette subfamily C member 3)
- AP1G2 (adaptor related protein complex 1 subunit gamma 2)
- CYFIP2 (cytoplasmic FMR1 interacting protein 2)
- SCAI (suppressor of cancer cell invasion)
- PDGFA (platelet derived growth factor subunit A)
- TTC38 (tetratricopeptide repeat domain 38)
- HIC2 (HIC ZBTB transcriptional repressor 2)
- NDE1 (nudE neurodevelopment protein 1)
- PRKAR2A (protein kinase cAMP-dependent type II regulatory subunit alpha)
- SKIC8 (SKI8 subunit of superkiller complex)
- DESI2 (desumoylating isopeptidase 2)
- GRTP1 (growth hormone regulated TBC protein 1)
- GREM1 (gremlin 1, DAN family BMP antagonist)
- ABCB9 (ATP binding cassette subfamily B member 9)
- ARL3 (ARF like GTPase 3)
- STEEP1 (STING1 ER exit protein 1)
- STYK1 (STY kinase 1)
- ANKZF1 (ankyrin repeat and zinc finger peptidyl tRNA hydrolase 1)
- ERAP1 (endoplasmic reticulum aminopeptidase 1)
- MAP7 (microtubule associated protein 7)
- KRIT1 (KRIT1 ankyrin repeat containing)
- SCAPER (S-phase cyclin A associated protein in the ER)
- PGPEP1 (pyroglutamyl-peptidase I)
- ZNF174 (zinc finger protein 174)
- CDKN1C (cyclin dependent kinase inhibitor 1C)
- DEPP1 (DEPP autophagy regulator 1)
- IPO8 (importin 8)
- NUP160 (nucleoporin 160)
- KIF1A (kinesin family member 1A)
- PMS2P3 (PMS1 homolog 2, mismatch repair system component pseudogene 3)
- DPY19L2P2 (DPY19L2 pseudogene 2)
- ACTG2 (actin gamma 2, smooth muscle)
- BET1L (Bet1 golgi vesicular membrane trafficking protein like)
- REPS1 (RALBP1 associated Eps domain containing 1)
- ZNF667 (zinc finger protein 667)
- EXTL3 (exostosin like glycosyltransferase 3)
- ECM1 (extracellular matrix protein 1)
- RBKS (ribokinase)
- SIDT2 (SID1 transmembrane family member 2)
- FAM120C (family with sequence similarity 120 member C)
- FMNL1 (formin like 1)
- STC1 (stanniocalcin 1)
- AHNAK (AHNAK nucleoprotein)
- ARHGAP26 (Rho GTPase activating protein 26)
- RASAL2 (RAS protein activator like 2)
- SCARB1 (scavenger receptor class B member 1)
- STAG3L4 (STAG3 cohesin complex component like 4 (pseudogene))
- FLJ11292
- TRIM3 (tripartite motif containing 3)
- TRIO (trio Rho guanine nucleotide exchange factor)
- BCL11B (BCL11 transcription factor B)
- SPTB (spectrin beta, erythrocytic)
- ZNF446 (zinc finger protein 446)
- EHF (ETS homologous factor)
- C1orf116 (chromosome 1 open reading frame 116)
- MAPK8 (mitogen-activated protein kinase 8)
- CROCCP3 (CROCC pseudogene 3)
- SYNJ2 (synaptojanin 2)
- RNGTT (RNA guanylyltransferase and 5'-phosphatase)
- MB (myoglobin)
- SFTPB (surfactant protein B)
- MDFIC (MyoD family inhibitor domain containing)
- ATP6V0E1 (ATPase H+ transporting V0 subunit e1)
- MGAT2 (alpha-1,6-mannosyl-glycoprotein 2-beta-N-acetylglucosaminyltransferase)
- ITGB3 (integrin subunit beta 3)
- HSPA6 (heat shock protein family A (Hsp70) member 6)
- SCGB2A2 (secretoglobin family 2A member 2)
- SYDE1 (synapse defective Rho GTPase activating protein 1)
- PIERCE1 (piercer of microtubule wall 1)
- PRIM2 (DNA primase subunit 2)
- OGA (O-GlcNAcase)
- DZIP3 (DAZ interacting zinc finger protein 3)
- LGR5 (leucine rich repeat containing G protein-coupled receptor 5)
- LINC00260 (long independently transcribed non-coding RNA 260)
- HAPLN1 (hyaluronan and proteoglycan link protein 1)
- SEL1L (SEL1L adaptor subunit of SYVN1 ubiquitin ligase)
- CUZD1 (CUB and zona pellucida like domains 1)
- SCD (stearoyl-CoA desaturase)
- IGFLR1 (IGF like family receptor 1)
- SLC48A1 (solute carrier family 48 member 1)
- FZR1 (fizzy and cell division cycle 20 related 1)
- NF2 (NF2, moesin-ezrin-radixin like (MERLIN) tumor suppressor)
- SCNN1B (sodium channel epithelial 1 subunit beta)
- N4BP2L2 (NEDD4 binding protein 2 like 2)
- CD33 (CD33 molecule)

Decreased expression (95):
ABHD17B, ABHD8, ADRA1B, ALOX12P2, ARL14, ASPHD1, BEGAIN, C1orf21, CARTPT, CATSPERZ, CBX8, CCNO, CCP110, CEMIP, CFHR2, CHGA, CHIA, CLDN11, CNIH3, COL9A3, DCBLD2, DEPDC5, DNAAF11, FAM186A, FBRS,
FLJ11710, FOXN2, FRS3, GABRB2, GADD45G, GALR2, GAMT, GNG7, H2AC11, H2AC6, HAMP, HOXA1, HOXA2, HTR1E, IFT54, IL36R, KCNN1, KDR, KIF13A, KIFC3, LTC4S, MBL1P, MEGF8, MILR1, MMP17,
MRM1, NEUROD4, NOL12, NRN1, NSD1, OGDHL, ONECUT2, OSBP2, P2RY13, PC, PCDHGA10, PCDHGB5, PHEX, PMFBP1, POU5F1B, PRAMEF11, PRDM1, PROM1, PRR4, RAB33B, RAB3IL1, RNF208, SCARA3, SCN10A, SIX3,
SLC46A3, SLC66A1, SLC68A1, SLC9A8, SNRPN, SPTBN2, SSTR4, STARD3, STARD5, STIM1, TBXAS1, TCTN2, TGFBR1, TM4SF5, TMEM74B, TNFSF9, WDR33, ZNF140, ZNF484, ZNF492

Gene list: rotenone-5948
